Organism: Homo sapiens
Source: Enrichr library LINCS L1000 CRISPR KO Consensus Sigs
Set type: genes differentially expressed after knockdown, knockout, mutation or overexpression of the named gene
Resource: https://maayanlab.cloud/sigcom-lincs/#/Download

Up-regulated or higher (242):
ABAT ABLIM1 ADIRF AKAP8 ALCAM ALDH1A3 AOC1 AREG ARHGEF3 ARL8B ASS1 ATF3 ATP6V1D BIK BLNK BMP2 BMP4 CA2 CAB39 CALB1 CAST CCDC47 CCK CCN1 CCN2
CCNC CD74 CD79A CDH3 CDKN1A CEMIP CFB CHI3L2 CLDN7 CLTB CLU CNOT4 CORO1C COX7A2L CRABP1 CRIP1 CRYAB CTSE CX3CL1 CXCL2 CXCL8 DKK1 DNAJB9 DNAJC12 DNAJC6
DNAJC7 ECM1 EEF1A2 EFHD1 EGR1 EIF2S3 EIF5B F3 FAS FGF1 FHL2 FOLR1 FXR1 FXYD3 GABARAPL1 GABRP GADD45A GBP2 GEM GFAP GHITM GJA1 GLUD1 GLUD2 GLUL
GPR137B GPRC5A GRINA GSTP1 HACD2 HBEGF HMOX1 HSP90AA1 HSPA4L HSPD1 HSPE1 HSPH1 ID1 ID3 IFI27 IFIT3 IGF2BP2 IGFBP5 IGFBP6 IL1R2 IL32 IMP4 IMPDH2 INHBA IPO7
ISG15 ISG20 ITGB1BP1 KCNF1 KLK10 KPNA4 KRT14 KRT81 LAMB3 LAMC2 LCN2 LGALS3 LMO2 LRRFIP1 LTF MALL MAX MBOAT7 MCL1 METRN MGP MICB MKNK2 MMP7 MT1E
MT1F MT1G MT1H MT1HL1 MT1M MT1X MT2A MYOF NCBP2 NEDD9 NOLC1 NOP16 NRGN NTRK2 NUDT4 NUDT9 OGA OLA1 OXA1L P2RX5 P4HA2 PALLD PDCD4 PDE8B PDP1
PDZK1IP1 PENK PFKFB3 PHLDA2 PI3 PLA2G2A PLAU PLAUR PLEK2 PLEKHB2 PMAIP1 PMEPA1 PODXL POLD4 POLG2 POU2AF1 PPP1R16B PREPL PRKCD PRSS23 PSAP PSME4 PTP4A1 PUDP RAB29
RAD23B RBM34 RGCC RGS13 RND3 RNF141 RNF167 ROCK2 RPL36AL RRAS2 RSL1D1 S100A14 S100P SAT1 SCG5 SEMA3B SERPINA1 SERPINA3 SERPINB1 SERPINB5 SFRP4 SGK1 SHOC2 SIRT3 SLC12A2
SLC1A1 SLC2A10 SLC2A5 SLC39A14 SLC39A4 SLC4A1 SLC5A6 SLC6A14 SLPI SNAP23 SOX9 SPARCL1 SPRED2 STAG3 STAT3 STN1 STOM SUPV3L1 SWAP70 TAF10 TARP TESC TFF1 TIMM22 TM9SF3
TNFRSF10B TNFRSF12A TNNT1 TOMM20 TOP1 TRIM22 TRIM8 TSPAN1 UBE2H UPP1 VAMP8 WBP1L WIF1 XPO7 ZBED2 ZFP36L2 ZMAT3

Down-regulated or lower (240):
ADA2, ADD1, ADH1B, AHR, AKR1B1, AKR1C1, AKR1C2, AKR1C3, ALDH3A2, ANPEP, APOC1, ARG1, ASPM, ATP5ME, ATP8B1, AURKB, AUTS2, BHLHE41, BIRC5, BMI1, BTBD3, C7, CCDC92, CCNF, CD36,
CD48, CD52, CDC25B, CDKN1B, CDKN2C, CEBPA, CELSR1, CENPF, CETN2, CHEK2, CLC, CLEC1B, CLEC7A, CLGN, COL1A2, COL3A1, COL4A3, COLEC12, COX7A2, CPA3, CPB1, CSAD, CTBP1, CYB5A, CYP2A6,
CYP4B1, DAPK1, DCLK1, DDX3Y, DEGS1, DHFR, DLK1, DNMT3A, DPM3, DPYSL3, DSC1, EIF1AY, ENPP4, EPB41L3, ESYT1, F2R, FABP4, FADS1, FADS2, FAM193A, FANCL, FBLN1, FCER1A, FIS1, FKBP9,
FLG, FMO2, FOXM1, FRZB, FZD6, GABRE, GAPDH, GAS1, GGA1, GINS1, GNAI1, GNE, GNG11, GREM1, GSAP, GSTA4, GUSB, HAL, HBB, HEBP2, HLA-DQA1, HLA-DQB2, HMGB2, HMGB3, HMGN2,
HOXB2, HOXC6, HPGD, HPGDS, HS3ST1, IFT81, IGSF6, IMPA2, INSIG1, IPO9, ITGA4, ITGA8, ITM2A, KANK1, KCTD12, KDM5D, KIF20A, KLHDC2, KRT1, KRT10, KRT2, LAMA4, LAPTM4B, LDOC1, LGR4,
LGR5, LIG1, LMNB2, LOX, LRRC37A3, LSM5, MAD2L1, MAEA, MAGED1, MANSC1, MCM5, MCM7, MCOLN1, MCUB, MDFIC, MEIS2, MELK, MFAP2, MGST3, MIF, MPC2, MS4A4A, NBPF10, NCAPD3, NDN,
NDUFB6, NELL2, NETO2, NFATC3, NID2, NME5, NOTCH2, NPR3, NQO2, NR2F1, NREP, NRP1, NSD2, NTS, NVL, PAN2, PBX1, PCNA, PFDN4, PIR, PKD2, PLAC8, PLAGL1, PLCB3, PLCB4,
PLOD2, PMEL, PMF1, POGLUT2, PPOX, PPP2R3A, PRC1, PRDX2, PRDX4, RAD51AP1, RALGPS2, RARRES2, RGS1, RNASE1, RPL10, RPS4Y1, RRAGA, S100PBP, SAMSN1, SAXO6, SCD5, SCGB1D2, SERPINF1, SFTPA2, SLC25A24,
SLC2A4RG, SLC47A1, SLC75A1, SLIT2, SNCA, SPAG16, SPAG6, SPARC, SPIN1, SRC, SSBP2, SSPN, ST18, SUMO3, TCTA, THAP12, THBS1, TMEM45A, TMEM47, TMEM63A, TMSB15A, TMX4, TOX3, TPSAB1, TPSB2,
TRMT5, TRRAP, TUBA1A, TWIST1, TXLNA, TYRP1, UQCRFS1, USP13, USP9Y, VASH1, WNT5A, WSB1, ZBED1, ZBTB20, ZNF224

Gene list: MBD6
